CPC008 A375 6H-tl hras27 brd-k15166186-10.0
Homo sapiens, Enrichr library LINCS L1000 Chem Pert

Set type: genes differentially expressed after treatment with a drug or compound
Resource: https://clue.io/

Up-regulated or higher (22):
- ADH5 (alcohol dehydrogenase 5 (class III), chi polypeptide)
- ALDH3B1 (aldehyde dehydrogenase 3 family member B1)
- ANKRA2 (ankyrin repeat family A member 2)
- APBA1 (amyloid beta precursor protein binding family A member 1)
- ARHGAP11A (Rho GTPase activating protein 11A)
- ASGR2 (asialoglycoprotein receptor 2)
- ATP6V0E1 (ATPase H+ transporting V0 subunit e1)
- BAG4 (BAG cochaperone 4)
- BCL2L10 (BCL2 like 10)
- BRCA2 (BRCA2 DNA repair associated)
- DGCR11 (DiGeorge syndrome critical region gene 11)
- DHRS12 (dehydrogenase/reductase 12)
- DICER1 (dicer 1, ribonuclease III)
- DPT (dermatopontin)
- HOMER2 (homer scaffold protein 2)
- HSP90B1 (heat shock protein 90 beta family member 1)
- HSPH1 (heat shock protein family H (Hsp110) member 1)
- MELK (maternal embryonic leucine zipper kinase)
- PDGFA (platelet derived growth factor subunit A)
- PTK2B (protein tyrosine kinase 2 beta)
- UTP14A (UTP14A small subunit processome component)
- ZNF451 (zinc finger protein 451)

Down-regulated or lower (48):
ABCA5, ABI2, ABR, ADK, AFF1, ALDOA, API5, ASS1, CCND2, CLEC1B, DENR, DNASE1L2, DOCK6, EIF2B3, GMDS, HNRNPM, IGFALS, JMJD7, KAZN, KDM6A, MEAK7, MFNG, NR0B1, NRIP2, NRIP3,
PLEKHH3, POLR1HASP, RRAGA, TAPBPL, TDRD3, ZNF783, ZNF787, ZNF79, ZNF839, ZNF84, ZNF93, ZNHIT1, ZNHIT2, ZNHIT3, ZNHIT6, ZNRF4, ZP2, ZPBP, ZRSR2, ZSCAN12, ZSCAN16, ZYX, ZZEF1
